MATCAP1
Homo sapiens, Harmonizome dataset CM4AI KOLF21J CRISPRi Gene Perturbation Atlas

microtubule associated tyrosine carboxypeptidase 1 (NCBI Entrez Gene Database, 653319)

Set type: gene perturbation
Association: gene-gene perturbation associations by differential expression of gene A following perturbation of gene B
Measurement: gene expression by RNA-seq

Increased expression (217):
TSPAN32, ABCB1, MNX1, ABCG4, CD68, PCDHA13, PNLIPRP2, TDRD6, ZNF492, RASGRF1, ADH1A, AQP7, BTNL9, VTCN1, COL20A1, RAB3IL1, TF, CCN3, ZNF804B, ATOH8, SLC39A12, SLC37A2, FAM81B, ACRBP, SPATS1,
BMP5, CELA3B, PRICKLE4, PLIN1, IGFL2, NPIPA8, ZSCAN5B, HLA-DPA1, MYL3, GJA3, NTRK2, ZNF467, C8orf48, KRT78, OR52E8, BFSP2, KIAA2012, DIO1, CYP4F12, TRPV5, OTUD6A, TRPC5OS, C19orf67, TNFSF10, FNDC7,
SIGLEC5, SETSIP, P2RY8, IRF2-DT, CFAP65, NECTIN4, CES4A, ZNF728, AVPR1B, BEND2, MYH7, SIM1, FRG2C, EXOC1L, LORICRIN, PRRT1B, H4C15, CTXND1, SERTM2, IHO1, CFAP107, CFAP206, SPATA46, TBXT, C9orf43,
MLN, BHLHA9, C3orf85, FCGR2B, HPR, IRF5, PCDHA2, ATP13A4, CPED1, FPR1, ZNF257, CDKN2A, PDF, LY6K, SELL, KHDC1L, SMCP, C9, SASH3, RGS21, S100B, RAET1L, NMUR2, HSPA1L, NUTM2A,
CARNS1, DAND5, P2RY10, CLEC18C, KCNN4, VWA7, TMEM86A, HOPX, TRPM5, CATIP, TRPM2, FAM135B, ASTL, C2CD4D, C22orf42, BTNL3, CST1, CEBPE, KCNA6, OR56A3, BRDT, EREG, CCL25, TRIM58, MBOAT4,
HGFAC, CYP2A6, PDCD1, OR1B1, PPY, ABCD2, LGALS14, GPR142, CD22, EBI3, SMCO3, FAM151A, RNASE6, ETV3L, ERAP2, STAP1, SLC18A1, GJC2, VMO1, IRX4, CPA4, QRFP, AMDHD1, TMPRSS12, SDSL,
PRPH, TMEM156, OR51I1, AGAP2, NLRP5, CTSF, NLRP6, BIN2, IBSP, HTR4, TAF15, SHD, USP50, PITPNA, GNL3L, CYP2B6, ID3, ZNF491, CBX2, NOP16, SPECC1L, ITPR1, THSD7A, NME8, SENP6,
STAM, UNC5D, TCHP, UEVLD, FERMT3, C1orf53, HAPLN2, FLRT3, IQCN, SLC22A1, ST8SIA4, CYP2F1, PATJ, DEFB134, LARS1, ACSL1, PIK3C2B, BRSK1, CORIN, POTEF, ZAN, PON3, TRAF3IP2, NSMF, SPAST,
PLEKHM2, PRPS1, NAT9, RILPL1, ZNF566, SUMF1, TPRN, MKLN1, STX7, METAP1, PHF2, UBASH3B, ERCC1, SLC1A6, GAL3ST4, KMT2B, CFAP58

Decreased expression (98):
TMPRSS5, B3GNT3, RERG, CCDC177, PTCH2, GFRA3, SYNPO2L, NME5, FCRL5, LGR5, SPEN, PTGFR, KCNJ10, CYP2C19, PTK2B, DUXB, THPO, C6orf118, SBSN, MAP1LC3C, SLC9A2, SLC22A16, MS4A6E, FRK, LRRC73,
CFAP52, CHRM4, HPD, CHRNA9, SPATA9, POU3F2, PRRX1, C3orf70, SLC49A3, VWA3A, EFCAB3, DDX4, CFB, PCDHAC1, AJM1, LTBP2, ZNF554, GPC3, PPFIA2, AFF2, STAU2, URGCP, LMTK1, JAKMIP3, LYPLA2,
PRB2, SEC16A, AKIRIN2, SEMA7A, COMMD6, TSLIG3B, S100A10, TRMT13, KCTD16, LCLAT1, SFTPD, COL5A3, H1-1, WNT3, NDUFB4, GHR, TMEM233, FAM167B, BGN, LRRIQ4, DCDC2B, OSBPL11, DLG2, NTAQ1, NCKAP5,
SETD4, LEAP2, LRRFIP2, MLF2, SPMIP5, RPL14, MLXIP, GALNT1, AHNAK2, ATP5F1B, VCAN, TMEM9, CLDN7, AKR1D1, PPEF1, SCPEP1, ERLIN2, SMN1, RPL24, BBIP1, MYO1C, SDHAF3, DOP1B
